Organism: Homo sapiens
Source: Enrichr library L1000 Kinase and GPCR Perturbations
Set type: genes differentially expressed after knockdown, knockout, mutation or overexpression of the named gene
Resource: https://clue.io/

Up-regulated or higher (300):
NDUFS1, PDPR, HTR1B, CARD10, HCG4B, GJA9, TUBA8, IFT140, CYP4A22, CCDC57, APBA1, DYSF, CLDN5, MTO1, PCDHB17P, DEFB126, C1orf35, SOX11, MCF2L2, CROCC, P2RX6, LBX1, ABCB11, PCDHB3, RFC1,
TACR1, ESD, FNDC8, PCDHGB6, GNAT1, TBCD, OR3A1, MRPL41, RARS2, GUCY2F, PCDHA5, PCDH11X, GSK3A, ZNF778, INE1, FUT5, DELEC1, MUSK, SQSTM1, FAM224A, ZNF211, CSNK1G1, LARGE1, TONSL, THAP3,
PCDHA2, NRGN, TLX2, TAS2R3, UTP14C, ANKRD36BP2, AGAP2, CNOT4, NXPH4, DDI2, NECTIN2, LAMB4, NGB, OBP2A, ADAMTS12, APBA3, PNLIPRP2, NPAS1, INHBC, PRKN, MEGF8, MCHR1, SPP2, TAS2R7, GIPR,
RFPL1S, NRSN2, GPX5, PRR14, RBPJL, RAB40AL, H4C11, CBR3, PROX1, SSTR2, KIT, HTR3B, FOCAD, NUDT7, CDC16, RINT1, TFDP3, KIR3DX1, SYN2, CACNA1B, STXBP5L, H3C11, TIE1, TNNI3, CNGB1,
PPARA, STEAP1, BTBD7, MMP25, DCTN2, REC8, RBMXL2, GHR, ACHE, GCNT4, CRYBB2P1, EXOC6B, HDAC2, NAGA, SLC12A4, KSR1, TMEM59L, CXCR1, PFKFB1, VPS35L, EPN1, VDAC1, MYOZ2, IL12RB1, ABCB4,
LOC440792, CEP72, KCNQ4, RHBDD3, MINK1, TCOF1, FGF21, EMC6, PCSK6, AOC2, PRO2012, PLEKHH3, EFR3B, LHX3, ADAMTS20, BRME1, P2RY1, SEMA6C, YBX3, CCKAR, TIMM17A, SLC6A11, ARHGAP44, EVI5, MS4A2,
AP2B1, ALX4, HRH3, SERPINA4, MKI67, HP, AMELX, ZNF234, IFNA10, KLF8, GNAT3, SP2, SCAI, SDK2, ITGB1, RASGRP3, VPS50, KLHL36, PDE7B, RBM28, TLL1, RBM12B-AS1, PMS2P1, PCDHGB5, RBM19,
ZNF480, STAU1, SYNGR4, ANGPTL8, PAK5, TNFAIP1, METTL16, PPIEL, AAK1, FANCA, TRPM8, HTR4, CDKL5, HCG9, SP3P, ZNF446, RGR, ASMTL-AS1, MRPL35, ZSCAN12, MMP16, SPAG11A, XPNPEP1, PLA2R1, COL4A1,
HSPG2, CEP164, PDK3, KRT33A, GJA5, PAGE4, TUB, BZW2, TSPAN2, HCN4, HLA-DQB2, H2AC15, C22orf31, PTCH2, UMOD, EXOSC1, KLK14, SCTR, TMEM120B, C3orf36, RBP3, KLHL22, PPIL6, BAG4, MED14,
MSH4, ALX3, TNFRSF10D, IGHG1, LPAL2, PTCD1, RAP2B, ATP1B4, PRLH, ADAMTSL2, CPLX2, H4C6, DROSHA, FZD9, ACO2, AFDN, PTPRB, RRP12, ALG12, CELSR3, PRDM11, NPY6RP, PF4V1, SREBF2, RUVBL1,
NEU3, GPR88, ENTPD2, ARSB, ADGRV1, CA5B, NDRG2, BMP15, OPTN, TRPC5, GPR12, LOC100131825, DERL1, HRH4, OR3A2, SLC18A3, BTN2A3P, PKDREJ, TEX28, KRTAP5-8, HEATR1, HNRNPL, TXNRD2, DESI2, PDE10A,
DNASE2B, RUNX2, ESRRA, AQP5, RANGAP1, FOXE1, CASP9, ST6GALNAC5, TULP1, IFNA4, FCGR1A, KRTAP9-9, OPRM1, ZSWIM1, PMS2P3, COL11A2, LOC100131298, LOC79015, GLP1R, CCDC70, GRIN2B, DBP, KCNJ4, FKBP6, PTPRJ

Down-regulated or lower (300):
ABCB6, ABCB7, ABR, ACADVL, ADAMTS8, ADGRB3, ADK, AKAP13, ALG8, AMMECR1, AP4E1, APBB1IP, ARIH2, ASPM, ATRNL1, ATXN3, ATXN8OS, BAHD1, BLMH, BLOC1S1, BRAP, BRPF1, BTC, BTK, C14ORF56,
C1QTNF1, CAND2, CARF, CCDC121, CCDC177, CCDC92, CCNC, CCNP, CD44, CEBPE, CEP162, CER1, CFDP1, CHN2, CKS2, CLASP2, CLDN14, CLK4, CMKLR1, CNOT9, COA7, COL19A1, COL3A1, COPS7A, COX7A2L,
CRY1, CRYBA2, CSRNP2, CTNNB1, CYCS, CYP1A1, CYTH1, CYTH2, DBN1, DCTD, DEF6, DENND6B, DENR, DIP2A, DLG5, DRC3, DTYMK, DUSP3, DVL1, DYM, E2F5, ECEL1, EDA2R, EFCAB14, EFHC2,
EHBP1L1, EIF2B5, EPS15, ERCC1, ERI3, ERMAP, EVI2B, FAF1, FAM106A, FAM131A, FAM86C1P, FASTKD2, FCGR1BP, FECH, FGF12, FGF13, FOXN1, FOXP3, FRMD4A, FUCA1, GABARAPL3, GALNT10, GAPVD1, GNL2, GOSR2,
GPATCH4, GPR107, GPR17, GRK6, GTF2H2B, GTF2H3, GUCA1A, H2AZ1, H2BC15, H3C1, H3C3, HACD3, HAND2-AS1, HAUS2, HDLBP, HECTD4, HERC3, HNRNPA3P1, HPCA, HPCAL1, HSP90B1, IDE, IFNA5, IL17RC, IL2,
IREB2, IRGC, ITGA2, KCNAB3, KCNK13, KIAA0040, KLHL7, KRT12, KRT9, LGALS9, LINC00342, LINC01565, LOC100130354, LOC100507619, LOC728855, LPAR3, MAK16, MANBA, MAP4K3, MAPKAPK3, MAPKAPK5-AS1, MATCAP2, MBNL2, MC5R, MECR,
MED28, MED4, MERTK, MFAP3, MFAP3L, MFSD11, MICALL2, MID2, MLLT11, MLXIP, MMP15, MNAT1, MRC2, MS4A4A, MS4A5, MTRF1L, MYO7B, NAA60, NCAPG2, NCKAP1L, NCOA2, NEUROG1, NISCH, NKX2-2, NOL9,
NPPB, NR1D2, NRXN2, NSUN6, ODAD2, OR2S2, OR5I1, PARP6, PARVB, PCDHB8, PCDHGA3, PCDHGA8, PCYT1A, PDGFD, PDK1, PDSS1, PDSS2, PEX5L, PICALM, PIGP, PIK3C2G, PITPNB, PKD1, PLA2G6, PLD1,
PLEKHA5, PNPO, POLR2F, POLR2J, POU4F2, PPIP5K2, PPM1F, PPM1G, PRDM10, PRKAA2, PSMA2, PSMC3IP, PSMD9, PURG, PYGM, RAD17, RASA2, RBM26, RBM34, RELA, RGS10, RNASEH2A, RNF114, RNF17, RSPH14,
S1PR5, SAMHD1, SC5D, SCAF11, SCIN, SCN1B, SCN3B, SHOX, SIX5, SLA, SLC1A5, SLC20A2, SLC5A12, SLC7A7, SLC9A7, SMAD3, SMARCA5, SNRPE, SORBS3, SPIN1, SPSB1, SPTLC2, SRRT, SSPN, STT3A,
STUB1, STYXL1, SZRD1, TAB2, TADA3, TAF9B, TAX1BP1, TBCCD1, TES, TFAP2C, TIMM23, TLL2, TNFRSF14, TOR1A, TPI1, TRA2A, TRIM15, TRMT44, TSC2, TUBG1, TUBGCP3, TYROBP, UGGT1, UNKL, USP11,
USP18, VDAC3, VEZT, VPS26C, VPS54, VPS8, WDR3, WDR62, WDR76, ZBTB44, ZC3H4, ZFP30, ZNF160, ZNF274, ZNF276, ZNF335, ZNF362, ZNF384, ZNF408, ZNF440, ZNF451, ZNF609, ZNF80, ZNHIT1, ZSCAN5A

Gene set: PTGFR knockdown 96h HCC515
